Organism: Rattus norvegicus
Source: Enrichr library DrugMatrix
Set type: genes differentially expressed in rat or human cells and tissues after a compound
Resource: https://ntp.niehs.nih.gov/drugmatrix/

Up-regulated or higher (291):
Acadl, Acsl4, Adh1c, Adora1, Afg3l2, Auh, Agt, Akr1c14, Akr1d1, Aldh3a2, Amacr, Anapc2, Aox1, Ap2m1, Apoa1, Arl1, Armc10, Arrdc2, Asgr2, Asic3, Tat, Atp5f1a, Atp5f1d, Atp5mc1, Atp5mc2,
Atp5pb, Avpr1a, Bkgd, Bri3, Btf3, Bzw1, C10h5orf15, C1h11orf58, C1qbp, C5h1orf210, C9, C9h2orf69, Ca3, Cbs, Ccdc126, Ccng1, Cdo1, Cdv3l1, CES5, Cfap20, Cib1, Cisd1, Cited4, Clec4f, Cmc1,
Col4a1, Copb2, Cpt1a, Cuta, Cxhxorf38, Cyp1a2, Cyp2c6, Cyp2e1, Degs1, Dnaja2, Dpys, Dus1l, Eef1b2, Eef1e1, Eif2s1, Eif2s2, Eif3g, Eif4a1, Eif5, Erlin1, Fam98a, Farsb, Fem1b, Fkbp11, Fkbp1a,
Fkbp5, Fmo5, Fth1, Gabarap, Gars1, Gc, Gdi2, Ghdc, Glyatl2, Gne, Gspt1, Gsta2, Gsta3, Guk1, Gys2, Hao2, Havcr1, Herpud1, Hmgb1, Hmgcr, Hmgn1, Hnrnpk, Hprt1, Hsd17b2, Hspa8,
Hspe1, Iah1, Ifngr1, Igfbp2, Il6r, Immt, Inmt, Ipo7, Isyna1, Itih4, Ivns1abp, Jagn1, Kat2b, Katnbl1, Kcna2, Kdelr2, Khk, Lage3, Lamp1, Ldlr, LOC100912041, LOC679725, Lrpap1, Lsm5, Lurap1l,
Mat2b, Mbd3, Mbl1, Mdh2, Me1, Mgat2, Mgst1, Micos10, Mif, Mpc1, Mphosph8, Mpnd, Mrfap1, Mrpl17, Mrpl9, Mrps30, Mrps35, Mrps5, Mrps7, Mtarc1, Mtch2, Mtss1, Myd88, Naxd, Ncln,
Ndufa3, Ndufa5, Ndufb8, Ndufs7, Ndufv2, Nedd4, Nedd8, Net1, Nifk, Nme2, Nnt, Npm1, Nr0b2, Nudt21, Nudt4, Orm1, Osbpl9, Ovca2, P4ha2, P4hb, Pabir1, Pacc1, Pah, Pck1, Pdk1,
Pemt, Pfkfb1, Pgam1, Pgap6, Pip5k1c, Pkdcc, Pklr, Plau, Pnpla2, Pon1, Ppa1, Ppp1cc, Psma2, Psma6, Psmb7, Ptgr1, Pxmp4, Rab5if, Rack1, Ran, Ranbp1, Rarb, Rbis, Rbm25l1, Rbp1,
Reep6, Retreg1, RGD1561181, RGD1563521, Rheb, Rpl10, Rpl10a, Rpl18, Rpl21, Rpl23, Rpl29, Rpl32, Rpl39, Rpl6, Rps10, Rps11, Rps15, Rps17, Rps19, Rps20, Rps3a, Rps5, Rps6, Rps8, Rpsa,
Rrp7a, Scp2, Sdf2l1, Sds, Sec31a, Selenop, Serp1, Serpina3c, Serpina3n, Shmt2, Slc25a3, Slc25a33, Slc27a2, Slc2a2, Slc37a4, Slc40a1, Slpi, Smad5, Snrpel1, Snw1, Sod1, Srm, Srsf11, Ssr3, Stap2,
Stard10, Sub1, Suclg1, Sult1b1, Tacr1, Tbca, Tcp1, Tfrc, Thada, Timm23, Timm8a1, Tln2, Tmed2, Tmed9, Tmem205, Tmub1, Tnfrsf9, Trap1, Trnt1, Tsku, Tuba1b, Tubb4b, Txnip, Uba2, Ubl3,
Ubqln1, Ugdh, Ugp2, UGT1A6, Uqcrc2, Uqcrh, Use1, Uso1, Usp2, Vamp4, Vdac2, Vdac3, Vps29, Wdr12, Ywhah, Zfp354a

Down-regulated or lower (309):
Abat, Abcb11, Abcb6, Abcc6, Acaa1b, Acaa2, Acadm, Acat1, Acox2, Acp2, Acsl1, Adi1, Adipor2, Adora3, Adtrp, Agpat2, Akap4, Alas2, Alb, Aldh6a1, Anapc11, Ang, Ankrd13c, Apcs, Apoa2,
Apoa5, Apoc1, Arap1, Arhgef19, Asgr1, Azgp1, Baat, Bcap31, C13h1orf115, C2, C4bpa, C4bpb, Ca5a, Calm2, Carhsp1, Cavin3, Ccl6, Ccz1, Cd14, Cdc50a, Cdh1, Cept1, Ces1c, Cfi, Cib2,
Cideb, Clpx, Cmbl, Comt, Coq10a, Cp, Cpb2, Cpq, Crat, Crem, Crot, Csad, Ctdsp1, Cth, Ctsc, Cxcl12, Cxxc5, Cyb5a, Cyp2a2, Cyp2c11, Cyp2c22, Cyp2f4, Cyp3a18, Cyp3a23-3a1, Cyp4f6,
Cyp51, Cyp8b1, Dab2ip, Dcxr, Ddc, Ddx6, Decr1, Depp1, Dexi, Dgat2, Dhrs1, Dhrs3, Dhtkd1, Diaph1, Dio1, Dlc1, Dnase1l3, Dpyd, Dram2, Ebp, Ece1, Echdc2, Echs1, Eci3, Egfr,
Ehhadh, Ei24, Enpp3, Ephx2, Etfb, Ethe1, F10, Fabp1, Fabp7, Fads1, Fahd1, Fahd2a, Fbp1, Fbxo9, Fcna, Fdft1, Fetub, Fgb, Fgfr2, Fmo1, Ftcd, G0s2, G6pc1, Gadd45a, Gamt,
Gck, Gckr, Gclm, Gjb1, Glod5, Gls2, Glul, Gnmt, Grhpr, Grn, Gsap, Gstm1, Gstt3, Gucy1b2, Haao, Hacl1, Hadh, Hectd1, Helz2, Hmga2, Hmgcs1, Hp, Hrg, Hsd17b6, HSD3B,
Hsd3b7, Icam1, Id2, Id3, Idi1, Inhbe, Insig2, Ints14, Isca2, Itih3, Kank1, Pnp, Kmo, Kynu, Lamp2, Lcat, Ldha, Ldhal1, Lipc, Litaf, LOC100125365, LOC120101643, LOC685548, Lrp1, Lypla1,
Macrod1, Maob, Map2k5, Marchf6, Mat1a, Mcee, Mgat4b, Mgmt, Mpst, Mrpl15, Msmo1, Mvd, Ndufb10, Nfe2l2, Ninj1, Nit2, Nlgn2, Nlrp6, Notch2, Nptxr, Nr1h3, Nr1h4, Nr1i2, Nrep, Nsdhl,
Nt5e, Oaf, Optn, Os9, Osgin1, Otc, Papss2, Pbld1, Pccb, Pdia5, Pecr, Pgk1, Pgrmc1, Pgrmc2, Phb2, Pigr, Plekhb1, Plg, Plpp3, Pmvk, Pnrc1, Polr2f, Pon2, Popdc2, Ppdpf,
Prdx4, Proc, Prodh1, Prodh2, Prph, Psma5, Psmb3, Psmc2, Psmd4, Psme1, Psph, Pts, Pttg1ip, Pxmp2, Rab11a, Rab17, Rarres2, Rcbtb2, Rcl1, Retsat, Rfc1, RGD1564906, RGD1565157, RGD1565889, Rida,
Rmnd5a, Rnase4, Rnf19a, Rpl12, Sar1b, Scarb1, Sdf4, Sec22b, Serpina3m, Serpind1, Serping1, Sert1, Sigmar1, Slc10a1, Slc16a1, Slc19a2, Slc22a18, Slc22a7, Slc25a25, Slc39a8, Slc66a2, Slc6a13, Slc7a9, Slco2b1, Smim14,
Smpd1, Smpdl3a, Sparc, Spp2, Srd5a1, St3gal6, Stac3, Stmn1, Stmp1, Sult1a1, Sult1e1, Sult2a1, Sumo3, Tcea3, Tm4sf4, Tmem14c, Tmem150a, Tmem176a, Tmem256, Tmem53, Tpt1, Tram1, Tsc22d1, Tst, Ttc13,
Ugt2b15, Upb1, Vmp1, Vtn, Wbp1l, Wfdc2, Yipf1, Zfp36l1, Znrf1

Gene set: Ethinylestradiol-10 mg/kg in Corn Oil-Rat-Liver-0.25d
